TOX (DataSet_01_331)
Homo sapiens, KnockTF

Method: differential expression after knockdown or knockout of a transcription factor or cofactor; direction is not given

Most changed genes, in the source's order (500):
CD1B, CD1E, CD1A, CCR8, GBP4, HBEGF, FRZB, GFRA4, CD34, MIR3685, CR2, OGN, CD1C, MIR29C, LRRTM1, MIR153-2, MIR32, GBP5, HMGCS1, MIR29B2, IL31RA, CCR9, VEGFA, LDLR, CREB3L3,
DHCR24, TM6SF1, ARHGAP29, ARSG, GAB2, CCNE1, NKX3-1, CD1D, SOSTDC1, MIR548K, GSDMB, MIR181B2, MIRLET7F1, MIR597, ASS1, GDF10, MVK, JUN, ZNF704, SQLE, MIR18B, ZP1, SMAD6, MIR15A, PLCL1,
TMEM62, ATF5, HHEX, NACA, MIR142, PON1, MYLIP, MIR128-2, LOC100190986, MIR3942, IGLL1, MC4R, GPC3, SEC14L2, LRRC26, MIR4295, HPGD, TRIB3, MVD, STARD4, BMP10, LOC728613, MIR3115, TNIK, MIR3127,
RPS15AP10, FGF9, ARHGEF26, RAET1K, CTSG, MIR181B1, MIR3662, FNBP1L, SEC31B, ANGPT1, MLC1, NDST3, TSPAN13, RGS16, ERN1, TBL1X, MARCKS, RASSF3, VPREB1, ZBTB20, CPNE2, MIR2909, XCL1, CCNF, CCDC141,
CHST12, DHCR7, TSHR, MIR421, GPR174, MIR3143, SCARNA5, FBXL12, ZNF83, FAT1, ANGPTL2, LOC100133091, FBXL20, OCLM, NBEAL1, FMNL2, TDRD9, DNMT3B, GTF2I, KIRREL1, KLHL4, ANTXR2, CD84, LZTFL1, MDM4,
BMS1P4, TRIB1, TREML1, MGC12916, ZNF521, SPRY4, SCARNA15, TIA1, SKP1, TCF4, TAGAP, LEAP2, SYT11, ESRP1, CAMK4, EBLN2, MIR221, DLEU2L, CILK1, GPR3, PGBD5, ZNF141, HOXB2, CD28, RC3H2,
VAT1, TBK1, BEST1, RSKR, PHF19, RNF126P1, EPAS1, SLAMF6, DKFZP586I1420, SCARNA6, EHD2, BMS1P1, CD200R1, NOG, GPR135, HSDL1, RAPGEF5, DDIT3, RAP1GAP, VLDLR, KLHL24, ARRDC3, LENG8, KIF3A, TRMT61A,
ANKZF1, ACAT2, PCSK5, SCG3, CPNE4, MIR760, MXD1, L3MBTL3, CCNL2, ZNF699, LOC100129917, CENPW, CHORDC1, IKZF2, MMAB, PRDM8, CD93, CDKL5, MIR548AA1, ANKRD36B, BIRC5, ZNF506, PI16, IL21R, CPT1A,
LOC100289230, ARK2C, MRTO4, TARBP1, C14orf39, ZNF10, ZNF780A, SLA, WDR5B, FAH, KLHDC7B, ATOH1, MIR320D1, ZNF691, MIRLET7D, HNRNPC, STAP1, MSTO1, ZNF253, SCARNA8, PBK, ZNF594, GPR21, ATAT1, NENF,
SNORD138, NEIL1, MIR181A2, NAP1L1, MTFP1, MIR603, CLK1, LCN10, NEK10, PCBP3, KDM6B, HMGCR, EMID1, MRPL15, RNF135, TOX, ZNF345, RHOH, IL7R, GPR19, GMCL1, MREG, NOTCH2NLA, PCDH10, LOC100130950,
NUDT8, PRDX4, LHX3, TFE3, POGLUT3, USP20, CCZ1, ANO9, DHRS3, TTN, PTGDR, PTBP2, NKTR, KLHDC1, ZSCAN16, LNP1, MIR570, PECAM1, GOLGA4, UQCC6, ZNF555, STAG3L3, ZG16B, ZFP3, KBTBD3,
MIRLET7G, ZNF189, MIR3160-1, MIR626, ZNF674, ZNF786, ANXA4, BRWD1, LOC100287834, GNRH1, KLF6, CLMB, HSDL2, RPL21P44, GDPD3, MIR320E, TSPAN15, GAS5, MIR3194, RPL32P3, GP5, LOC391322, STYX, CCNL1, ADAMTSL4,
LOC100132356, MRFAP1, ZNF655, NINJ2, TSPAN33, DEPDC1B, DMGDH, CCL1, GOLGB1, CFDP1, EHD3, FGF22, JUNB, ST18, MIR1284, ZNF546, ARHGAP42, PLGLB1, TMEM88, IFRD1, EVI5L, ZNF831, KPNA5, CXorf65, KLF2,
LOC283922, ECM1, DAPL1, STARD5, UBE2W, MT2A, MIR643, TCP11L2, CEP55, SCARNA10, PGM2L1, TLR3, HCG11, EZH1, NUBP2, NAA38, ZNF571, OFD1, NOTCH3, FNBP4, AJAP1, ZNF33B, LRRC28, INO80B, MIR30A,
NMB, TRANK1, NLGN3, LOC100128288, MSH5, RRN3P1, MRPS7, DMTF1, OSBPL1A, VAMP1, STAG3L4, FAU, ZNF554, RPE, LRRC34, FBLN2, LYL1, MIR20B, EPHA1, TMEM97, GTF2IRD2, CAPRIN2, SORD, BET1, HDAC4,
EVL, SLFN5, NLN, FLJ37201, ATP13A4, ZNF528, HIVEP3, DDAH2, HMMR, HAS3, NGFR, RIN3, CSAD, AEBP1, ZNF195, SIGLEC12, ADD3, IFT20, MCAM, KLF10, SAV1, ATXN7, ZSCAN23, ALCAM, ZNF211,
OGA, G6PD, EEPD1, RNF146, MARF1, MIR573, ISOC1, GDAP1, ZNF718, ZNF395, PLS1, GPR84, FKSG29, SH2B3, LOC389906, KCTD3, GGT7, ARMH1, GPD2, ACSL1, CENATAC, MIR3621, CABP5, MIR548H2, BIN2,
TNRC6B, PTCRA, STX8, PRR11, SREBF2, BOLA3, HSPA2, ZC3H10, MPO, TTC27, PARD6A, PAN2, AADAT, RCBTB2, NTHL1, ADAM9, MIR491, RBM5, LOC729603, DENND3, SETD7, IL4R, ZNF34, AKAP9, DBH,
MIR580, SYNGAP1, SOCS1, ENDOD1, CSRP1, PMFBP1, SCARNA20, FJX1, DDX28, BEGAIN, RORC, SCARNA3, AMT, MAD2L1, VPS29, MYBL2, GDPD1, MIR3125, RUFY3, HPS5, SAMD12, HCST, HSPA1B, DDIT4L, DLEU2,
CREB3L4, RORB, KISS1R, SUSD3, GPSM2, ADAM10, CTH, TREX1, KRTAP19-8, HMGN1, ZNF572, WSB2, ZNF287, TEX13B, CUBN, LMNB2, RELL1, INSR, IL15, MIR3650, DHH, RRAS, FNIP1, TFPI, IRX3
